# Sivelestat (sodium tetrahydrate)_SW480

Organism: Homo sapiens
Source: Harmonizome dataset Tahoe Therapeutics Tahoe 100M Perturbation Atlas
Set type: drug perturbation
Association: gene-drug perturbation associations by differential expression of gene following drug perturbation
Measurement: gene expression by RNA-seq

Sivelestat (sodium tetrahydrate) perturbation in SW480 cell line (Tahoe Therapeutics)

Increased expression (100):
- NKD1 (NKD inhibitor of Wnt signaling pathway 1)
- MAML2 (mastermind like transcriptional coactivator 2)
- CDH13 (cadherin 13)
- HSP90B1 (heat shock protein 90 beta family member 1)
- AKAP12 (A-kinase anchoring protein 12)
- DST (dystonin)
- ROBO2 (roundabout guidance receptor 2)
- CANX (calnexin)
- ETNK1 (ethanolamine kinase 1)
- ROBO1 (roundabout guidance receptor 1)
- DCBLD2 (discoidin, CUB and LCCL domain containing 2)
- PPFIBP1 (PPFIB scaffold protein 1)
- SEMA3A (semaphorin 3A)
- PDE4D (phosphodiesterase 4D)
- CDK6 (cyclin dependent kinase 6)
- KRT18 (keratin 18)
- RUNX1 (RUNX family transcription factor 1)
- BIRC6 (baculoviral IAP repeat containing 6)
- HSPA5 (heat shock protein family A (Hsp70) member 5)
- PROX1 (prospero homeobox 1)
- PGK1 (phosphoglycerate kinase 1)
- ITGA6 (integrin subunit alpha 6)
- ZBTB20 (zinc finger and BTB domain containing 20)
- SPATA13 (spermatogenesis associated 13)
- ENO1 (enolase 1)
- MYCBP2 (MYC binding protein 2)
- TMEM123 (transmembrane protein 123)
- SYT1 (synaptotagmin 1)
- KIZ (kizuna centrosomal protein)
- OXR1 (oxidation resistance 1)
- NPM1 (nucleophosmin 1)
- JMJD1C (jumonji domain containing 1C)
- IARS1 (isoleucyl-tRNA synthetase 1)
- PABPC1 (poly(A) binding protein cytoplasmic 1)
- NF1 (neurofibromin 1)
- APP (amyloid beta precursor protein)
- LDHA (lactate dehydrogenase A)
- MACC1 (MET transcriptional regulator MACC1)
- FNDC3A (fibronectin type III domain containing 3A)
- P4HA1 (prolyl 4-hydroxylase subunit alpha 1)
- PTPRN2 (protein tyrosine phosphatase receptor type N2)
- FYN (FYN proto-oncogene, Src family tyrosine kinase)
- MACF1 (microtubule actin crosslinking factor 1)
- ZFAND3 (zinc finger AN1-type containing 3)
- CDKAL1 (CDKAL1 threonylcarbamoyladenosine tRNA methylthiotransferase)
- ITPRID2 (ITPR interacting domain containing 2)
- USP34 (ubiquitin specific peptidase 34)
- ATXN1 (ataxin 1)
- PHLDA1 (pleckstrin homology like domain family A member 1)
- ARHGEF12 (Rho guanine nucleotide exchange factor 12)
- LUC7L2 (LUC7 like 2, pre-mRNA splicing factor)
- THOC2 (THO complex subunit 2)
- TCF12 (transcription factor 12)
- MTHFD1L (methylenetetrahydrofolate dehydrogenase (NADP+ dependent) 1 like)
- LMO7 (LIM domain 7)
- DSPP (dentin sialophosphoprotein)
- GLG1 (golgi glycoprotein 1)
- ANKRD17 (ankyrin repeat domain 17)
- RBM39 (RNA binding motif protein 39)
- MED13 (mediator complex subunit 13)
- ZMYND8 (zinc finger MYND-type containing 8)
- ERC1 (ELKS/RAB6-interacting/CAST family member 1)
- GMDS (GDP-mannose 4,6-dehydratase)
- BCL2L1 (BCL2 like 1)
- KMT2C (lysine methyltransferase 2C)
- GFPT1 (glutamine--fructose-6-phosphate transaminase 1)
- EIF4B (eukaryotic translation initiation factor 4B)
- RERE (arginine-glutamic acid dipeptide repeats)
- AOPEP (aminopeptidase O (putative))
- SEC31A (SEC31 homolog A, COPII component)
- EPB41 (erythrocyte membrane protein band 4.1)
- FUT8 (fucosyltransferase 8)
- BRWD3 (bromodomain and WD repeat domain containing 3)
- SKAP1 (src kinase associated phosphoprotein 1)
- PRAG1 (PEAK1 related, kinase-activating pseudokinase 1)
- GOLGA4 (golgin A4)
- CEP95 (centrosomal protein 95)
- SNX9 (sorting nexin 9)
- BRAF (B-Raf proto-oncogene, serine/threonine kinase)
- ANKRD10 (ankyrin repeat domain 10)
- DLG1 (discs large MAGUK scaffold protein 1)
- MYH9 (myosin heavy chain 9)
- ARHGAP12 (Rho GTPase activating protein 12)
- HUWE1 (HECT, UBA and WWE domain containing E3 ubiquitin protein ligase 1)
- PCCA (propionyl-CoA carboxylase subunit alpha)
- ARHGAP9 (Rho GTPase activating protein 9)
- LRBA (LPS responsive beige-like anchor protein)
- USP9X (ubiquitin specific peptidase 9 X-linked)
- TMCC1 (transmembrane and coiled-coil domain family 1)
- ERRFI1 (ERBB receptor feedback inhibitor 1)
- OSBPL3 (oxysterol binding protein like 3)
- FRMD5 (FERM domain containing 5)
- PIBF1 (progesterone immunomodulatory binding factor 1)
- TMSB4X (thymosin beta 4 X-linked)
- OGA (O-GlcNAcase)
- NCOR1 (nuclear receptor corepressor 1)
- MORF4L2 (mortality factor 4 like 2)
- TPM4 (tropomyosin 4)
- RBM26 (RNA binding motif protein 26)
- WDFY2 (WD repeat and FYVE domain containing 2)

Decreased expression (100):
HSP90AA1, GAPDH, RPL35A, TMSB10, RPS6, RPS19, MT2A, RPLP1, INTS6, RPL37A, RPS12, RPLP2, RPL23, RPS8, TPT1, RPL26, EGR1, RPL9, SERPINE1, SLC2A3, FTL, RPS3, RPL28, RPL35, RPL36,
SDK1, RPS23, RPL12, RPS17, RPL31, RPS25, NSMF, RPS13, RPL32, RPS29, RPL19, ACTG1, RPL5, RPS14, RPL11, LOC102724023, RPS21, RPS20, ZSWIM6, RPL27, RPS11, EMP1, RPL36A, CD44, ACTN4,
RPL34, RPL18, RPS5, ATP1B3, APLP2, TUBB4B, RBP1, RPL21, ATP5F1E, RPS15, HSPH1, EGFR, HMGA1, LMNA, RPL30, RPS10, RPS16, WWOX, CALM1, CHST11, RPS27, RCC1, RPL7A, HNRNPA2B1, PTMA,
YBX1, SMC4, SEC61G, NDRG1, PSMA7, RPS27A, NTSR1, HMGB1, NABP1, PFN1, TNS4, RPS2, PABPN1, RPL17-C18orf32, RPL38, S100A9, RPS4X, SQSTM1, RPS24, RPL8, RPL7, COXFA4, VIM, S100A10, NACA
